Organism: Homo sapiens
Source: Harmonizome dataset Carcinogenome Chemical Perturbation Carcinogenicity Signatures
Set type: small molecule perturbation
Association: gene-small molecule perturbation associations by differential expression of gene following small molecule perturbation
Measurement: gene expression by L1000 assay

Increased expression (15):
PRR7, AGR2, VAV3, NFKBIE, SLC75A1, TIAM1, ADO, PLEKHJ1, TMED3, H2BC12, HAT1, GPATCH8, HMG20A, NCK2, RSBN1

Decreased expression (24):
ZDHHC6, YME1L1, MSMO1, TXNDC9, DYNLT3, SLC2A6, CYCS, CORO1A, DHRS7, ATP6V1D, HMGCS1, HMGCR, ALDOC, INSIG1, ECH1, IDI1, GHITM, SH3D19, PRPF18, ABI1, TTPAL, SAR1B, GADD45B, ATG4A

Gene list: CRCGN016_MCF10A.WT.HP_24H:I02
methoxychlor 33.66 um perturbation at 24 h in MCF10A.WT.HP (Carcinogenome)
